SPB06189
Homo sapiens, Harmonizome dataset DeepCoverMOA Drug Mechanisms of Action

Link: https://pubchem.ncbi.nlm.nih.gov/compound/5704290
Set type: drug perturbation
Association: gene-small molecule associations by differential expression of gene following small molecule perturbation
Measurement: protein expression by mass spectrometry

High expression (100):
DNAH12, AZGP1, PIP, FDFT1, TSPAN3, APOB, SLC49A4, PLPP3, ZNF623, TMEM59, HAL, CD63, HMGCS1, RECK, NCOA4, TPPP, CSRNP2, TMEM41B, FTH1, TNFAIP1, SLC38A2, SLC67A1, ZCCHC24, PHYH, PLPP2,
PRELID1, RWDD3, RAB5IF, ABCD1, POTEE, GLRX, CDKN1A, ANKRD44, IGFBP3, YBX3, PES1, NR4A2, ARHGAP17, SCD, ENPP1, DOCK10, P2RX4, RNF139, BAHCC1, BCORL1, HGFAC, IDI1, ITM2B, SPIDR, FGFBP1,
TMEM128, H1-0, MPV17L2, ZFP36, LMOD1, CNEP1R1, SLC39A3, PAQR7, E2F7, HSPA8, DHCR7, MSMO1, KLHL27, ZNF302, TMEM160, LMO4, RNF5, CYP1A1, IFITM3, OBSL1, SH2B3, ACTN3, FHL1, SLC41A2, TLCD4,
TMEM39A, CCDC66, INAVA, NDFIP1, LIN7A, IFIT1, INHBA, TP53, NRBF2, ATP9A, UXT, DEGS1, FTL, VMA21, TIMM17A, RGL2, TCEAL8, SAYSD1, CMC1, ABTB3, SYPL1, ULBP1, SGSH, ALDOC, ARL5A

Low expression (100):
- FRMPD3 (FERM and PDZ domain containing 3)
- VAV1 (vav guanine nucleotide exchange factor 1)
- ASAH1 (N-acylsphingosine amidohydrolase 1)
- BHMT (betaine--homocysteine S-methyltransferase)
- BRK1 (BRICK1 subunit of SCAR/WAVE actin nucleating complex)
- LARP6 (La ribonucleoprotein 6, translational regulator)
- GREB1 (growth regulating estrogen receptor binding 1)
- DPYD (dihydropyrimidine dehydrogenase)
- SAXO6 (stabilizer of axonemal microtubules 6)
- KSR1 (kinase suppressor of ras 1)
- NHP2 (NHP2 ribonucleoprotein)
- CDCA3 (cell division cycle associated 3)
- FAM219A (family with sequence similarity 219 member A)
- XBP1 (X-box binding protein 1)
- SLC44A1 (solute carrier family 44 member 1)
- GJC1 (gap junction protein gamma 1)
- BTBD8 (BTB domain containing 8)
- MALSU1 (mitochondrial assembly of ribosomal large subunit 1)
- NAAA (N-acylethanolamine acid amidase)
- ANTKMT (adenine nucleotide translocase lysine methyltransferase)
- EIF2B4 (eukaryotic translation initiation factor 2B subunit delta)
- SYDE1 (synapse defective Rho GTPase activating protein 1)
- MT1X (metallothionein 1X)
- TIMM10B (translocase of inner mitochondrial membrane 10B)
- MYH13 (myosin heavy chain 13)
- TSPAN31 (tetraspanin 31)
- HMGB2 (high mobility group box 2)
- SLC38A12 (solute carrier family 38 member 12)
- ACVR2A (activin A receptor type 2A)
- MT1L (metallothionein 1L (pseudogene))
- MT1E (metallothionein 1E)
- UCK1 (uridine-cytidine kinase 1)
- ACTBL2 (actin beta like 2)
- HMGN4 (high mobility group nucleosomal binding domain 4)
- AGPAT2 (1-acylglycerol-3-phosphate O-acyltransferase 2)
- MRPL30 (mitochondrial ribosomal protein L30)
- AGTRAP (angiotensin II receptor associated protein)
- MRPL12 (mitochondrial ribosomal protein L12)
- ABCD4 (ATP binding cassette subfamily D member 4)
- GOLIM4 (golgi integral membrane protein 4)
- SLC41A1 (solute carrier family 41 member 1)
- MRPL22 (mitochondrial ribosomal protein L22)
- ZIC2 (Zic family zinc finger 2)
- POLR2I (RNA polymerase II subunit I)
- SMIM19 (small integral membrane protein 19)
- CAPN15 (calpain 15)
- FIS1 (fission, mitochondrial 1)
- PLEKHA8 (pleckstrin homology domain containing A8)
- JPT1 (Jupiter microtubule associated homolog 1)
- KCTD18 (potassium channel tetramerization domain containing 18)
- NDUFS8 (NADH:ubiquinone oxidoreductase core subunit S8)
- POFUT3 (protein O-fucosyltransferase 3)
- LRFN1 (leucine rich repeat and fibronectin type III domain containing 1)
- C6orf141 (chromosome 6 open reading frame 141)
- TMCO6 (transmembrane and coiled-coil domains 6)
- PPP1R3D (protein phosphatase 1 regulatory subunit 3D)
- PRDM4 (PR/SET domain 4)
- ZNF564 (zinc finger protein 564)
- SLC37A1 (solute carrier family 37 member 1)
- DST (dystonin)
- ALKBH1 (alkB homolog 1, histone H2A dioxygenase)
- MRPL41 (mitochondrial ribosomal protein L41)
- TEX9 (testis expressed 9)
- ABITRAM (actin binding transcription modulator)
- IER2 (immediate early response 2)
- MGMT (O-6-methylguanine-DNA methyltransferase)
- CDK10 (cyclin dependent kinase 10)
- SCNM1 (sodium channel modifier 1)
- PPT1 (palmitoyl-protein thioesterase 1)
- SH3BP2 (SH3 domain binding protein 2)
- TPM4 (tropomyosin 4)
- GLRX5 (glutaredoxin 5)
- THEM4 (thioesterase superfamily member 4)
- MRPL15 (mitochondrial ribosomal protein L15)
- CMSS1 (cms1 ribosomal small subunit homolog)
- TRIM9 (tripartite motif containing 9)
- ZNF724 (zinc finger protein 724)
- ELOB (elongin B)
- MRPL39 (mitochondrial ribosomal protein L39)
- SMIM12 (small integral membrane protein 12)
- HRH1 (histamine receptor H1)
- MED28 (mediator complex subunit 28)
- ARSK (arylsulfatase family member K)
- SDHAF3 (succinate dehydrogenase complex assembly factor 3)
- HFE (homeostatic iron regulator)
- MED19 (mediator complex subunit 19)
- INVS (inversin)
- WASHC3 (WASH complex subunit 3)
- TPK1 (thiamin pyrophosphokinase 1)
- MED29 (mediator complex subunit 29)
- TNFRSF21 (TNF receptor superfamily member 21)
- NFKBIL1 (NFKB inhibitor like 1)
- TIMM8B (translocase of inner mitochondrial membrane 8 homolog B)
- EPC1 (enhancer of polycomb 1)
- MRPS18A (mitochondrial ribosomal protein S18A)
- CISD3 (CDGSH iron sulfur domain 3)
- ISL2 (ISL LIM homeobox 2)
- ZNF317 (zinc finger protein 317)
- MT-CO1 (mitochondrially encoded cytochrome c oxidase I)
- LGMN (legumain)
